BJM-CSC-15
Homo sapiens, Enrichr library LINCS L1000 Chem Pert Consensus Sigs

Set type: genes differentially expressed after treatment with a drug or compound
Resource: https://maayanlab.cloud/sigcom-lincs/#/Download

Up-regulated or higher (239):
MICAL2, COCH, DDIT3, CHD7, SLC38A2, CREB3L2, RRAS2, ZFAND1, SLC33A1, EFHD1, SLC3A2, CYP1B1, PHLDA2, TFPI2, TPD52L1, DUSP5, EML3, NEBL, SCUBE2, RIF1, MYH10, CA2, LAMP3, ANK2, ZHX2,
TIMM9, EIF1, MBD2, AKAP12, LRP2, BMP7, MED13L, DEPTOR, ERBB4, RCN1, PKP4, SERINC5, CALB1, SQSTM1, MAN2C1, SFRP1, ARPP19, PDZRN3, CTH, PLN, UNC50, CTBP2, EIF3J, ZNF512B, YME1L1,
MPO, ALDH8A1, UBE2E1, TRIM8, SMAD4, SLC7A7, CREBBP, TGM2, MARCO, NPC1, STK10, OPN3, MAFG, YY1AP1, IL33R, ACSL1, SCGB2A2, ALDH2, IGHMBP2, HMOX1, TMX4, TRIB3, ALOX5, MAMLD1, RREB1,
RIPK2, MPHOSPH8, JCHAIN, CYTIP, KCMF1, PPP1R1A, GFPT1, LIF, CHPT1, DCLK1, XPOT, ADIPOQ, ID4, CXCL13, ASNS, STC2, ULK2, CELF2, S100A12, LRRFIP1, RNH1, SLC27A6, NPY1R, CD55, SFTPA2,
SLC47A1, DPP8, ZNF160, C7, ZNF721, VLDLR, CXCL2, G0S2, KAZN, TLK2, JAG1, TRIP6, USP3, CBS, ATF4, CRISP3, HBEGF, RAD23B, SEC63, TNKS2, SCRIB, AREG, PLAAT3, FOLR1, ESRP1,
PHIP, PTX3, SEL1L, TCF7L1, SREK1, KLHL21, TPD52L2, PMAIP1, ELANE, MTHFD2, AHSP, FOXO1, PPARG, GABPB1, ZCCHC8, GAB2, AP3D1, CRK, ARHGEF2, SCGB1D2, SLC4A1, ARL4A, RRP15, PTGS2, UPP1,
GADD45A, HEY2, FZD10, YAP1, EPCAM, LTF, RBM26, INHBA, CDV3, IFRD1, ADA2, PSAT1, BAZ2B, RBM3, HBD, INHBE, AP2A2, PCDH9, TSPYL5, HERPUD1, TMED5, IL6, ISG20, CXCL12, TRIM44,
WTAP, DDX21, POU2AF1, DVL1, DST, AMOTL2, TXNDC9, SLC27A3, CFD, CD200, HSPA6, CLIC4, AOC3, AVEN, EIF5, DNAJB9, CAPN3, PYGB, ADGRL2, ESR1, RRAGD, MYH11, KDM5D, NAV2, RRS1,
PAWR, CDKN1A, CRYAB, TSC22D3, CEBPG, MYC, IRS2, DDX10, SCAF8, DHCR7, TNFRSF17, PER1, NR2F6, SLC7A1, SLC17A3, KRT7, SHMT2, MKNK2, WAC, XBP1, CNOT4, NR4A2, CHMP4A, SERPINE1, CHAC1,
TACSTD2, EIF2AK3, FNDC3B, DDIT4, MCAM, PHGDH, CSGALNACT1, TMEM176B, UCHL1, TRPS1, ZFAND5, ACSL3, FADS1, ANXA1

Down-regulated or lower (245):
ACSL5, ADA, ADAM28, ADAMDEC1, ADD3, ADH1C, ADIRF, AFP, AHNAK2, AHR, AKR7A2, ALDH18A1, ALDH3B2, ANPEP, ANXA4, AP3S1, APMAP, APOA2, APOB, ARF3, ATP1A1, ATP7A, BIK, BIRC5, C3AR1,
CA9, CALR, CAMK2N1, CANT1, CAPZB, CCL20, CCND3, CCNF, CD69, CD9, CD99, CDC25A, CDC25B, CDCA3, CDH11, CDK1, CDKN2C, CDKN3, CETN2, CLCA1, CLDN10, CLEC11A, CLEC2B, COL17A1, COL5A1,
COL6A1, COL6A2, COLEC12, COPS7A, CROT, CTSK, CXADR, CYB5R3, CYP3A5, DAB2, DCK, DIO2, DLGAP5, DLK1, DNTTIP2, DROSHA, DUSP2, EBP, ECI2, EFCAB14, EGLN3, EMP2, ENO2, ENOPH1, ENPP1,
FABP1, FABP5, FCGBP, FCGRT, FGFR3, FKBP1B, FOXF1, FUCA1, GABARAPL2, GALNT6, GAP43, GBP2, GINS2, GLO1, GLT8D1, GLT8D2, GPNMB, GPSM2, GRAMD1C, GSDMB, GSN, GUCY1A1, HEPH, HMGN1, HOPX,
HOXC10, HPF1, HSD17B2, HSPA8, ID3, IFI16, IFI44, IFI44L, IFI6, IFIT1, IGBP1, IGSF3, IL1RAP, INPP5F, ISG15, ITM2C, JPT1, KDELR3, KIF20A, KIF4A, KIFAP3, KRAS, KRT20, KRT5, LAMB1,
LAPTM4B, LBR, LIMA1, LOX, LOXL2, LPAR1, MAB21L2, MAGED2, MARCKSL1, MDK, MEIS1, MKNK1, MLF2, MMD, MMP9, MORC4, MX2, MXRA5, NAT1, NBL1, NLGN4X, NPY, NQO1, NREP, NRIP3,
NXT2, OAS1, OSBPL3, P4HA1, PAPSS1, PCOLCE, PDCD6, PDGFD, PDZD2, PEA15, PFKL, PGAM1, PI3, PKM, PLA2G2A, PLCB3, PLEK2, PLK1, PLLP, PLPPR4, POLE2, PRDX1, PSMD10, PTMS, PTTG1,
PTTG1IP, PUDP, RAB13, RAB40B, RAB5C, RAMP1, RANBP1, REG1B, REG3A, RGL1, RHOC, RNASE1, RNF43, RPA3, S100A10, S100A14, SCG2, SCG5, SCML1, SDC2, SELENOP, SELENOW, SERPINF1, SERPINI1, SFXN3,
SH3BGRL3, SHOX2, SHROOM2, SI, SKP2, SLC1A1, SLC25A1, SLC26A2, SLC2A5, SLC75A1, SNCAIP, SNCG, SOD1, SORD, SPINK1, SRI, SST, STMN1, STMN2, SUB1, SUMO3, SYBU, SYNGR3, TAGLN2, TCFL5,
TCN1, TCTA, TGFBR2, TIMP3, TMBIM1, TMEM106C, TMEM14A, TMEM164, TMOD1, TPGS2, TPST2, TRIP13, TSPAN13, TSPAN3, TSPO, TTC3, TTR, TUBB, UGT2B17, VNN1
